# CPC003 HCC515 24H-puromycin dihydrochloride-10.0

Organism: Homo sapiens
Source: Enrichr library LINCS L1000 Chem Pert
Set type: genes differentially expressed after treatment with a drug or compound
Resource: https://clue.io/

Up-regulated or higher (137):
WSB2, RITA1, SYK, MAP2K2, SOX11, APOE, GNAZ, HIGD1B, UBQLN2, C11orf71, ATXN10, A4GALT, NREP, EDAR, LMO4, KCND3, REEP4, DSG2, HINT1, FLRT3, CPS1, PTMA, WASHC4, PRDM2, BMP15,
EEF1E1, NUPR1, DHRS7, DNAJC24, MPIG6B, GGT1, CARD8, C5, TLX2, EIF4EBP2, HIBCH, ANP32A, HERC6, ENTPD4, PSMD10, TAX1BP1, CSF3R, BATF, HSPH1, MINDY2, KERA, CCL25, CEP104, NTRK2, HSP90B1,
HNF4G, G3BP1, OGFOD3, ANXA4, GPR12, FAH, CALM3, FOXRED2, ITGA10, HTR5A, ALDH1L1, METTL16, UBE2C, DGCR6L, FSCN1, DYRK2, RPA1, TBC1D31, IGHM, CDC20, HMX1, FBXO24, NCR3, NPR1, MTCL2,
RAB3GAP1, ASMTL, NBR1, OAT, ANKRD10, HFE, ACTN1, RAB11A, CNPPD1, NPBWR2, FNBP1, ELF5, WNT7A, OSBPL2, MVB12B, CRKL, MTHFD2, STK10, MPC2, COPS7A, TGFB2, HSPA1A, BTG1, PPP1R7, HCG4B,
NPEPL1, ANXA2P1, PKLR, AIRIM, DIXDC1, MELK, ASRGL1, CERS4, CDK4, PDIA3, ZNF586, AKAP8L, XK, KIRREL1, CCDC30, REG1CP, TAF4, LHCGR, CAPN10, AGO2, ETV2, VCAM1, MEIS3P1, LIMCH1, TKFC,
QPCT, DICER1, BSPRY, ANKRD6, PLXNB2, COQ8A, NUP85, MATR3, AP2S1, CDIPT, VWA7, DUSP3

Down-regulated or lower (254):
ABHD5, ACOT13, ACTB, ACTR3, ACTR5, ADAM17, ADAM5, ADAMTS7, ADCK2, ADCY9, ADGRE3, ADH5, ADM, ADO, AKAP13, AKAP9, AKTIP, ALDH6A1, ALOX5AP, ALX3, AMACR, AMD1, AMH, ANKRD12, ANKRD2,
ANKRD27, AOAH, AP4S1, APAF1, APOA1, APPBP2, AQP1, ARHGAP19, ARHGAP22, ARHGAP26, ARHGAP35, ARHGDIB, ARHGEF10, ARHGEF40, ARL1, ARMC8, ARPC4, ASAP3, ASB1, ASMT, ATP2B1, ATP5F1C, ATP5MJ, ATP6V0A1, ATP6V1D,
ATP8B4, ATRX, ATXN7L1, B3GALT1, BABAM2, BAD, BCAR3, BCL6, BCL7A, BHLHE40, BLCAP, BLOC1S1, BNC2, BNIP3L, BRD4, BTN3A1, C2CD2, CACNA1I, CACNB1, CALM1, CALR, CALU, CARMIL1, CASKIN2, CASP10,
CCDC33, CD33, CD47, CD81, CD84, CD86, CD8A, CDC14B, CDC16, CDC25A, CDH18, CDH2, CDKL5, CDKN1C, CES3, CHD3, CHL1, CHRNA4, CHRNB3, CLDN18, CLDN9, CLEC5A, CLN3, CNIH1, CNOT4,
CNTNAP1, COCH, COL10A1, COL4A6, COL5A1, COPB2, COX7A2, CPNE6, CPSF1, CRB1, CRY2, CRYAB, CSGALNACT2, CSNK2A1, CTNNA1, DAXX, DBN1, DCAKD, DCPS, DDX47, DEGS1, DHRS2, DNAH6, DNAJA2, DNAJC1,
DNAJC4, DNASE2, DOT1L, DPF2, DPT, DRD1, DSC3, DSP, DUSP3, EFCAB14, EFNA4, EGFR, EIF4ENIF1, ELK1, ELK4, ELMO1, ENOPH1, EP300, ERBB2, ERG28, ESRRA, FBXO11, FERMT2, FGF18, FGFR1,
FH, FIS1, FOLH1, FRAT1, FRAT2, FUBP1, FUT2, FXYD3, GABRA5, GABRG2, GABRP, GATA2, GFI1B, GFPT2, GFRA3, GK, GMIP, GMPR2, GNAT1, GNB3, GORASP2, GPATCH3, GPR161, GPRASP3, GPX7,
GRIN1, GRK3, GRM8, GTF2A1, GUCY1A2, H2AC4, H2AC6, H2AC8, H2BC5, H2BC8, HAT1, HESX1, HGF, HNRNPC, HPCA, HROB, IARS2, IDH2, IGF2R, IKBKE, IL1B, IL27RA, INAVA, INTS3, IPO7,
IQGAP1, ITGB5, JMJD6, LAGE3, LAMA3, LINC01565, LRRC41, LSR, MACF1, MYBL2, NENF, NR3C1, OXCT1, PAFAH1B3, PAICS, PDE4DIP, PECR, PMAIP1, PMS2P3, POP4, PPP1R13B, PSME2, PTK2, PTPRC, PUM2,
PVR, RAC2, RETREG2, RPN1, RRN3, SACK1E, SGF29, SHLD2, SLC22A1, SLC29A1, SMNDC1, SNHG20, SPAG7, SSTR3, STAT5B, TFAP2A, TFDP1, TIMM17B, TLR4, TP53, TRAM2, UBE3C, WASF3, XBP1, YKT6,
ZC2HC1C, ZNF821, ZNF862, ZSCAN12
